Organism: Mus musculus
Source: Enrichr library RNAseq Automatic GEO Signatures Mouse
Set type: genes differentially expressed between conditions of a GEO RNA-seq study

Up-regulated or higher (250):
1700001J11Rik 2700049A03Rik 4930503L19Rik Abca1 Abcd3 Abitram Acad10 Acat3 Adap1 Adat1 AI597479 Akap12 Amd-ps3 Ankrd49 Anxa4 Apobec2 Apoo-ps Arg1 Arsk Art4 As3mt Asah2 Atad2 Atg14 Atp6v1a
B4gat1 Bbc3 Bbs2 Bbs9 Bbx Bcl2l11 Casp1 Casp4 Ccdc117 Ccdc125 Ccdc15 Ccdc181 Ccnf Cd101 Cd177 Cd86 Cenpn Cep120 Chdh Chordc1 Cln3 Cnksr3 Cntrob Coro2a Ctns
Ctsc Cxcr4 Cyp39a1 Dck Dclre1b Dcun1d2 Dhcr7 Dhrs3 Dis3l Dnaja1 Dolk Dtx4 Dzip3 Elac1 Elovl5 Elp3 Emid1 Enpp5 Entpd1 Esr1 Etfdh Exog Fanci Fbxo24 Filip1l
Fuca2 Fyttd1 Gbe1 Gbp6 Gbp8 Gcm2 Gdpd1 Gla Glb1l Gm10171 GM10721 Gm12537 Gm12959 Gm13167 Gm14048 Gm15542 Gm16531 Gm18537 Gm2666 Gm7535 Gm7816 Gm8935 Gm9403 Gm9903 Gm9938
Gns Golm1 Gphr Gprin3 Gramd2b Gsto1 Gtpbp10 H2-Q6 Hsd3b7 Hspa13 Hsph1 Hyls1 Ifngr1 Iigp1 Iigp1c Il13ra1 Il18r1 Il7r Incenp Ipcef1 Kank3 Kcnc1 Kif20b Klc4 Klhdc2
Ldhd Lekr1 Lhpp Lrp12 Luzp1 Map2 Map3k2 Mccc2 Med20 Mfsd8 Mlxip Mtrr Mxd4 Nadk2 Narf Nek1 Nfam1 Nr2c1 Ntaq1 Nuak2 Orc2 Padi2 Patz1 Pdcd2 Pde3b
Pde7a Pex5 Pgm2l1 Phlpp2 Phykpl Pik3ip1 Pik3r5 Pkd1l1 Pak1 Pkp3 Plod1 Plxnb1 Pms1 Poc5 Poglut2 Ppp1r21 Prrt1 Ptpn22 Pum1 Qrfp Rab27a Racgap1 Rad51d Rapgef6 Rbbp9
Rbm12b1 Recql5 Rnf122 Rnft1 Rsph3b Rwdd2a Saal1 Sdcbp2 Serinc3 Sfxn2 Sgsm3 Sh3d19 Slc25a13 Slc25a30 Slc2a9 Slc31a2 Slc39a6 Slc75a1 Smpdl3a Snx20 Ss18l1 Stx12 TAZ Tbc1d5 Tctn3
Tef Tent5c Tlr6 Tmtc3 Tnfaip3 Tnfaip8 Tpk1 Trit1 Tsc22d3 Tspan14 Ttc17 Ttc27 Txnip Tyw1 Ubash3a Ube2g1 Ube2q2 Usf1 Usp11 Usp54 Vti1a Vwa3b Vwce Wdr35 Wdr70
Whrn Xkrx Xlr Zbtb3 Zcchc8 Zfp1 Zfp182 Zfp267 Zfp365 Zfp397 Zfp46 Zfp53 Zfp558 Zfp59 Zfp606 Zfp629 Zfp729a Zfp738 Zfp773 Zfp783 Zfp790 Zfp951 Zfp991 Zfp992 Zscan10

Down-regulated or lower (250):
Ldlr, Rap2a, GM43738, Gm28693, Zmynd12, Fmo1, Tomm40, Clcn5, Eif5a2, Cbx2, Gm13772, Catsperd, Hsf2bp, Septin11, Bckdhb, Camkk1, Fam89a, Btg3, Cxxc5, Calr3, Rasgef1b, Angptl1, Mtus2, Erbb3, Ikbip,
Kifap3, Nr4a3, Crk, Slc1a4, Dtx1, Dusp5, Zfp1002, Vcl, Clhc1, Pogk, Helb, Sesn2, Klf11, Gm27006, Insig1, Npff, Gm9830, Rps6ka2, Cd22, Fam241a, Pank1, Gabarapl1, Timm8b, Ark2n, Dbndd2,
Mettl1, Gm17137, Pim1, Mtrf1, Alkbh2, Cdca5, Acot7, Tuba1c, Ino80, Taf10, Gm11110, Ksr1, Fdps, Slc16a3, Hlcs, Tcf7l1, Mrps22, Fcrl1, Zfp568, Naa30, Prdm4, Gm29094, Tmcc3, Tpmt, Fam32a,
Iffo2, Gm8250, Fos, Styxl1, Col1a1, Lats1, Tuba1a, Sdc4, Psd3, Acot6, Mansc4, Stox1, Cabyr, Pdp1, Tubb2b, Kras, Isg15, Cep55, Aldoc, Aven, Susd2, Prss2, Cdc20, F2rl3, Lrrc32,
Itsn2, Memo1, Fbxl9, Kcnj13, Ccnb1, Mtss1, Lmna, Ocel1, Has3, Gm17235, Rasgrp4, Tdg, Ccdc148, Frmd5, Hdc, Marcksl1, Slc52a3, Trex1, Cd24a, Ecm1, Rab5a, Mitf, Fbxo27, Cish, Nkg7,
Ccdc61, Bckdha, Nr3c2, Mest, Klf10, Mief2, Gm19040, Gm1972, Rwdd1, Aldh7a1, Kcnh3, Zfp708, Skp2, Plekhg5, Eps8l1, Plek, Vat1, Ddx59, Secisbp2l, Lclat1, Inca1, Myl10, Cdca3, Cxcr5, Tpgs2,
S1pr1, Cyp4f16, Sgip1, Tspan6, Dkkl1, Dpm2, Pyroxd2, Agbl3, Tmem97, Pakap, Otub2, Gpsm1, Mtx3, Csgalnact1, Pcna-ps2, Tbc1d7, Sft2d1rt, Klf7, Rd3, Cdk6, Stxbp5, Vmn2r84, Tgm2, Rexo2, Alox5ap,
Lgals7, Lrrc8d, Kif24, 1700048O20Rik, Pdcd1lg2, Dynlt4, Dym, Gk5, Dip2a, Acsbg3, Fbxw17, Cmpk2, Kif3a, Maged1, Ehd4, Shmt2, Gm10146, Kif13a, Nsun3, Tpst1, Srd5a1, Atf4, Mcub, Sestd1, Qsox2,
Gm29609, Msmo1, Tubb2a, Awat2, Stard6, Tgfbr3, Styx, Bcl2l14, Sirt3, Gstt3, L1cam, H2-DMb2, Mboat4, Fhl2, Slco4a1, Patl1, Cnot11, Gbp11, Bcl3, Rims3, Mxd1, Ccdc38, B3galt2, GM43518, Slc7a5,
Hspa2, Armcx6, Lgals1, 1810062G17Rik, Litaf, Slc7a1, Ccnyl1, Perm1, Rrm2, Ifi44, Rnf157, Cenpe, Rpl34, Grwd1, Cenps, Ppp1r14b, Pole, Plin4, Rpl7a-ps11, Jund, Idi1, Plk3, L2hgdh, Slc16a1, Caap1

Set: Intrinsic Naïve Cd4 S1Pr1 GSE97249 1
Study: GSE97249
